Azathioprine-54 mg/kg in Water-Rat-Liver-1d
Rattus norvegicus, Enrichr library DrugMatrix

Set type: genes differentially expressed in rat or human cells and tissues after a compound
Resource: https://ntp.niehs.nih.gov/drugmatrix/

Up-regulated or higher (307):
Fbxo9, C4bpa, Rpl32, Slc27a2, Pck1, Tat, Amacr, Ufsp2, Slc6a13, Itih3, Lamtor1, Pxmp4, Selenbp1, Tmem205, Serpina3m, Rnd2, Serpina10, Npc2, Pxmp2, Cela1, Mrps24, Apoe, Prph, Klc4, Mpst,
Fuca1, Gstp1, Os9, Rps19, Cyp2e1, Slc22a7, Cyp17a1, Mfge8, Glod5, Trappc6a, Banf1, Apoa2, Ugt2b15, Tm4sf4, Cstb, Sh3gl1, Shmt2, Msrb1, Ptgis, Copz2, Atp5pb, Mcee, Mbl1, Coa5, Dio1,
F5, Rps3a, Pcsk6, Gdf15, Nptxr, Cd302, Apoa5, Use1, Tmem176a, Fcna, Hipk1, Nupr1, Ctsl, Atp6v0b, Klf15, Acadvl, Plg, Tnf, Tmbim6, Abhd2, Cox19, Txn1, Ftcd, Rpl29, Sert1,
Dram2, Bcas2, Nrbp2, Lamtor4, Mtarc1, Tpsb2, Bet1, Mrps23, Plbd2, Farsb, Vps29, Jade1, Copz1, Atp5mc1, Prdx2, Aspg, Cpt1a, Hadh, Gstt3, Fads2, Cnppd1, Kat2b, Ccs, Igfbp2, Rdh5,
Il6r, Rab29, Tst, Bri3, Ctsc, Mfsd2a, Pcp4l1, Sars1, Fabp7, Tacr1, Decr1, A2m, Hp, Dpys, Pfkfb1, Yipf1, Ces1e, UGT1A6, Serpina3c, Dnase1l3, Fmo5, Ace, Mrps5, Glyatl2, Slc37a4,
Col18a1, Rnf128, Serpina7, Ncln, Tmem223, Xylb, Timm8a1, Rpl10a, Cox14, Tpt1, Dmgdh, Pold4, Ces1c, Tmem256, Pemt, Rps20, Glmp, Grpel1, Nr0b2, Pbld1, Slc25a25, Herpud1, Arf5, Haao, Ypel3,
Capn15, Ephx1, Eif4a1, Mgat3, Sds, Atp5mc2, Emc3, Fmo1, Puf60, Rbp1, Cpn1, Uxt, Rdh16, Selenow, Serpina3n, Pigu, Iah1, Jtb, Macrod1, Tmt1a, Cyp7a1, Mtarc2, Slc2a2, Serping1, Luc7l2,
Serpind1, Apoa1, Eef1b2, Cuta, Khk, Nipsnap1, Rraga, Proc, Babam2, Slpi, Gc, Ubl4a, C5h1orf50, Anpep, Pfdn1, Acsl4, Psme1, Cpb2, Pacsin3, Ang, Rpl18, Pabir1, Wfdc2, Trim28, Sar1b,
Gstm1, Gsta3, Nme3, Grhpr, Polr2i, Eif2s2, Ibsp, Ndufb8, Rnf139, Lrpprc, Rps6, Vkorc1, Rarres2, Slc38a4, Churc1, Ugdh, Ephx2, Dpp4, Tsku, Zfand6, Higd2a, LOC679725, Iars1, Csad, Dhrs1, Abhd14b,
Fth1, Wdr12, Fads1, Cxcl1, RGD1561181, Atp5po, Gsta2, Nedd8, Hprt1, Arhgap21, Orm1, Stmp1, Cd14, Retreg1, Fkbp1a, Eef2, Adamtsl4, Rpl12, Klkb1, Rpl39, Cp, Asgr2, Baat, Slc10a1, Bsg,
Mrpl9, Tnfaip1, Degs1, Smad5, Akr1d1, Slc66a2, Rnls, Rps15, Kmt2b, Naxe, Masp2, Acaa1b, Ca3, Sod1, C9, Rps17, Hexa, Plau, Tns1, Acp3, F10, Polg2, Maf1, Ptgr1, Slc22a1,
Cnpy3, Abca8a, Tmem14c, Prodh2, Alad, Rps10, Ca5a, Eif2s1, Hpn, Cyb5a, Hcfc1r1, Chst10, Hsd17b2, Acaa2, Pnpla2, Yrdc, Sephs2, Marf1, Aox1, Rpl10, Spp2, Hoga1, Abcb11, Slc25a33, Dsp,
Hmga2, Mat1a, Adh4, Upb1, Cd63, Hacl1

Down-regulated or lower (293):
Psma4, Stac3, Enpp3, Nfatc4, Zfp36l1, Hsd17b6, Pdcd6ip, Gjb1, Snx3, RGD1565157, Selenof, Stmn1, Ddc, Rcbtb2, Tln2, Timm23, Acat1, Ppa1, Cisd1, Rrp7a, Havcr1, Plpp3, Rfk, Alb, Hacd2,
Cd74, Pecr, Sypl1, Tsen34, Pdia5, Pex13, Hao2, Pmvk, Ubqln1, Pah, Dusp7, Icam1, Cyp2c6, Nt5e, Cxxc5, Dnajc3, Dus1l, C2, Notch2, Tmed2, Socs2, Mpnd, Tm9sf2, Osgin1, Esd,
Atp2b1, Pgap6, Tubb4b, Gclc, Cideb, C4bpb, Nme2, Ndufa5, Ahcy, Pacc1, Sult2a1, Slc7a12, Kdelr2, Qki, Hmgn1, Mgat4b, Canx, Cyp3a18, Smap2, Pgk1, Ltap1, Secisbp2l, Vdac3, Nr1h3, Ndufb7,
Sparc, Lypla1, Carhsp1, Tspan31, Acta2, Samm50, Nipsnap3a, Vps51, Slc38a3, SULT1C1, Nedd4, Cycs, Sigmar1, Ak2, Avpr1a, Pgam1, Gck, Nqo1, Ankrd13c, Rab5if, Mrps7, Snw1, Pdia3, Oas1k, Lipc,
Rpl23, Srd5a1, Rida, Rps8, Smpd1, Cyp2a2, Gnmt, Atp5f1c, Echdc1, Fabp1, Hnrnpm, Rbis, Slc34a2, Helz2, Cavin3, Ccl6, Map2k5, Hrg, Sumo3, Echdc2, Acss2, Tfrc, Nr1h4, Phlda3, Tsc22d1,
Cyp4f6, Gbe1, G0s2, S100a16, Akr7a3, Kank1, Adi1, Apcs, Ldhal1, Snrpb, Rpl6, Vdac2, Hmgcs1, HSD3B, Psme4, Akap4, Nrep, Cth, P4hb, Psmc1, Sec11c, Akr1c14, Etfb, Creg1, Clp1,
Mdh2, Lamp1, Acsl1, Xpo7, RGD1309362, Tspan12, Apoc1, Sdf4, Azgp1, Ttn, Phb2, Dstn, Ssna1, Psma1, Rad23b, Laptm4b, Msmo1, Mxd4, Eif5, Cops9, Cyp1a2, Bkgd, Hspb8, Il1rap, Fasn,
Emc10, Pdpk1, Idi1, Psma5, Oaf, Gckr, Sult1e1, Enpep, Cdc42, Tmed9, Dusp2, Ssr2, Acly, CES5, Aldh6a1, Gpha2, Zc3h15-ps3, Rbm39, Spcs3, Myh9, G6pc1, Slco2b1, Sdhb, Rpsa, Cyp51,
Mtch2, Sub1, Trappc13, Cyp2c11, Tmed10, Tmem150a, Acox2, Psmc2, Ssr3, Ssx2ip, Sult1a1, LOC120101643, Adtrp, Uqcrh, Ppp1r3c, Bckdhb, Bzw1, Fetub, Ccdc47, Pdia4, Tgoln2, Nfe2l2, Psmb3, Fbxo7, Chchd3,
Usp18, Ran, Suclg1, Me1, Tram1, Cdc50a, Insig2, Stt3b, Acsl3, Cyp2f4, Hspe1, Nsdhl, Adipor2, Ndufv2, Kdm5b, Pon1, Ube2l6, Dgat2, As3mt, Tmed7, Pcbp1, Nfib, Cox7b, Cope, Smim14,
Prdx1, Shfl, Isca2, Comt, Cyp3a23-3a1, Ldha, Aldh3a2, Hspa8, Tmem97, Rbm8a, Rnf130, C3, Vtn, Sqor, Ubl3, Ndfip1, Atp5mc3, Cul3, Cxcl12, Wbp1l, Acy1, Acp2, Kynu, Mvd, Otc,
Clpx, Cbs, Cyp2c22, St3gal6, Sdcbp, Mgst1, Cltc, Sec63, Fam120a, LOC685548, Retsat, Hspa5, Kcna2, Cdh1, Fbxw5, Ola1, Tagln2, Tcp1
